# High-Grade Glibablastoma Vegf-A Blockade GSE107423 1

Organism: Mus musculus
Source: Enrichr library RNAseq Automatic GEO Signatures Mouse
Set type: genes differentially expressed between conditions of a GEO RNA-seq study

Up-regulated or higher (250):
Actl6a, Adgra3, Ahnak, Aif1l, Akr1b8, Aldh18a1, Ano6, Anxa1, Anxa2, Apobec3, Apol9a, Arhgap11a, Arhgap30, Arpc1b, Atp6v0e, Axl, B2m, Bag3, Bst2, Calu, Capg, Cbfb, Ccnd1, Ccnd3, Ccnt1,
Cd44, Cd63, Cd74, Cd9, Cdc20, Cdk2, Cdk4, Cdkn2a, Cep85, Chd7, Chd9, Ckap4, Clic1, Col11a1, Col16a1, Col9a1, Col9a2, Coro2a, Creld2, Csta2, Ctsh, Dcaf8l, Ddx21, Derl1, Dynlt1b,
Eed, Ephb4, Eps8, Erbb3, Ern1, Etv6, Ezh2, F3, Fat1, Fbn2, Fbxo7, Fgfrl1, Fkbp10, Galnt12, Gbp2, Gbp3, Gbp5, Gbp6, Gbp7, Gjc3, Gm15280, Gm15459, Gm773, Gpnmb, Greb1,
Grn, Gusb, H2-D1, H2-DMb1, H2-Eb1, H2-K1, H2-Q4, H2-T10, H2-T22, H2-T23, Hdac1, Hexa, Hmga2, Hmgb2, Hnrnpab, Hnrnpf, Dap, Ier2, Ifi35, Ifi47, Ifitm3, Igf2bp2, Igtp, Impdh2, Irf1,
Irf9, Irgm1, Irgm2, Isg15, Itgb1, Jpt2, Kdelr2, Kpna2, Lap3, Lgals1, Lgals3bp, Lima1, Lpar2, Magea13, Mcam, Mcm7, Mlkl, Moxd1, Msn, Mtap, Mtbp, Mthfd1l, Mthfd2, Mvp, Nmi,
Ncapd2, Nfkb2, Nhsl1, Nlrc5, Noct, Nod1, Myc, Nono, Nop2, Npm1, Nup155, Nup43, Oas1a, Oas3, Oasl2, P3h1, P4hb, Pabpc1, Pabpc4, Parp10, Parp12, Parp9, Pdcd11, Pdia4, Phlda1,
Plin2, Plin3, Plod2, Plp2, Plpp2, Pnma5, Pnp, Ppfibp1, Ppic, Prc1, Prdx4, Psmb8, Psme1, Ptbp1, Pvr, Pxdc1, Qng1, Racgap1, Rack1, Raet1e, Rars1, Rbms1, Rbms2, Rcc2, Rcn3,
Rest, Rigi, Rlbp1, Rnf213, Rpl10-ps3, Rplp0, Rps4x, Rsad2, Rtp4, S100a10, S100a6, S1pr2, Scpep1, Sec61a1, Serpinh1, Aig1, Sh3tc2, Shmt1, Shmt2, Sinhcaf, Skap2, Slc38a6, Slfn4, Smoc1, Sp110,
Spry1, Stat1, Stat2, Stat3, Surf4, Syne2, Syngr2, Tagln2, Tap1, Tap2, Tapbp, Tars1, Tcf12, Tedc1, Tex19.1, Tgif1, Tgtp2, Timp1, Tinagl1, Tmpo, Tnfrsf1a, Top2a, Tpm3-rs7, Tpm4, Tpx2,
Trib1, Trib3, Trim25, Trim30a, Trim56, Tspan4, Tspo, Tuba1c, Tulp3, Twnk, Txnrd1, Uaca, Ugdh, Usp18, Vim, Wipf1, Xaf1, Xlr3b, Xlr3c, Ybx1, Ybx3, Zbp1, Zc3hav1, Zfp7, Zfp773

Down-regulated or lower (250):
Pacsin1, Kcnip2, Camk4, Tceal3, Slc6a11, Spock1, Sprn, Prkcg, Chchd6, Lrp3, Ccdc149, Lamp5, Cx3cl1, Cadps, Kcnd2, Stx1b, Slc6a1, Nefl, Kalrn, Lgi2, Lrrc4c, Kif1a, Cap2, Ak5, Syt5,
Camk2b, Mef2c, Hdgfl3, Chn1, Mal2, Dapk1, Rims2, Slc1a2, Gpr158, Ptprd, Cacng3, Slc24a3, Kif5a, Lrrn2, Lrrtm3, Ankrd33b, Nsg2, Ctnnd2, Ptgds, Ptprn2, Ptprt, Chrm1, Cxcl12, Gprin1, Mgst3,
Erc2, D430019H16Rik, Rab6b, Diras2, Prkar1b, Adora1, Pde1a, Rapgef4, Grk3, Negr1, Gabrg2, Ndrg2, Sez6l, Cacnb4, Slc6a17, Hlf, Nell2, Slc8a2, Vamp2, Ddn, Gabrb3, Luzp2, Mbp, Fam131a, D430041D05Rik,
Rcan2, Epha4, Dlg2, Atp2b3, Sh3gl2, Lgi1, Tuba4a, Snrpn, Abcc5, Gad1, Tmem229a, Kcnq5, Prickle2, Zcchc18, Fbxl2, Lin7a, Rtn4rl1, Magi2, Kcnh1, Hpcal4, Dner, Sgsm1, Mapk10, Snap91, Robo2,
Scn2b, Nrn1, Atp1b1, Sv2a, Pde2a, Amph, Rasgrp1, Gabra3, Gm26937, Srgap3, Gabra1, Celf4, Disp2, Gria4, Kcnk1, Chgb, Lsamp, Micu3, Ppp1r9a, Ildr2, Chd5, Rbfox1, Scg2, Syt1, Cnnm1,
Celf5, Galnt16, Arhgap44, Kcnip4, Gria1, Atp6v1g2, Ina, Dnajc6, Cttnbp2, Pgm2l1, Rgs7, Itpka, Gabrb2, Lonrf2, Ano3, Syt13, Elapor1, Dnm3, Ctnna2, Cacng2, Chst10, Prkcb, Eef1a2, Nrxn1, Gnai1,
Thrb, Prkcz, Ttll7, Apba1, Fam81a, Nefm, Scube1, Cds1, Unc13a, Syn2, Cacna1d, Cacna2d1, Acsl6, Arhgap20, Dzank1, Caln1, Nap1l5, Shank2, Rph3a, Abat, Slitrk4, Arnt2, Grin2b, Kcna2, Bend6,
Acot11, Pnma2, Susd4, Brinp1, Adcy1, Kif5c, Ndrg3, Pde8b, Necab1, Matk, Gabrd, Ap3b2, Phactr3, Cadm3, Gpm6a, Myt1l, Adam22, Tmem59l, Syp, Plxna4, Rasgef1a, Pex5l, Fndc5, Plppr4, Tenm2,
Ank1, Phf24, Syt7, Gnao1, Gria3, Csmd1, Snap25, Atp2b2, Arhgef4, Trim9, Rgs7bp, Gda, Khdrbs3, Mical2, Stmn3, Ppp2r2c, Fgf14, C1ql3, Paqr9, Icam5, Fam107a, Cnksr2, Nrxn3, Rnf112, Cplx1,
Rtn1, Habp4, Tmem121b, Nsg1, Pcsk2, Frrs1l, Kcnb1, Napb, Pnma8a, Ldb2, Bsn, Iqsec3, Nap1l3, Scn2a, Epdr1, Nol4, Cacna1e, Rab3a, Tmem178b, Rundc3b, Arpp21, Lrrc4, Add2, Dlgap1, Snca

Study: GSE107423
